Gene set: CPC012 A549 6H-1483-0018-10.0
Species: Homo sapiens
Database: Enrichr library LINCS L1000 Chem Pert
Set type: genes differentially expressed after treatment with a drug or compound
Resource: https://clue.io/

Up-regulated or higher (56):
AAGAB, ABI2, ADH5, ALG12, AP1S1, BAG3, CCKBR, CD44, COCH, COPZ2, COQ8A, CRYGB, DBH, DKFZP434A062, DKK3, DPF2, DTNA, EDEM1, ENDOU, EPS8, FAM234B, HAVCR1, IFT122, IGF2R, IGFBP1,
IL27RA, IMPDH1, INO80B, ITGB3, ITGB4, KERA, MTHFD2, MVP, NOS3, NPBWR2, NPEPL1, NR2F6, OSBPL7, PAGR1, PKLR, PMP22, PMPCA, PNLIPRP2, PPP1R14B, PTK2B, RAB11FIP2, RARB, REEP4, RPA1, SEC63,
ST3GAL6, TAF4, TRIM13, WNT7A, WSB2, XK

Down-regulated or lower (22):
COL8A1, PVRIG, HSPA1A, DHRS2, AIMP2, TNFRSF4, HLA-DRA, DCUN1D4, ATF4, LYRM1, PSMC6, HHEX, ARHGAP33, BCAT2, CENPM, CALM1, ATXN7L1, CDKN1C, HCG4, DPYD, B3GALT1, ZSCAN16
